Organism: Homo sapiens
Source: Enrichr library LINCS L1000 Chem Pert Consensus Sigs
Set type: genes differentially expressed after treatment with a drug or compound
Resource: https://maayanlab.cloud/sigcom-lincs/#/Download

Up-regulated or higher (245):
A2M, ABCA8, ABCC3, ABHD6, ACSL3, ADGRF5, ADGRG2, ADH5, ADM, ADORA2B, AGTR1, AKR1C2, AKR7A2, AKT1, ALDH1B1, AMIGO2, AMMECR1, ANGPT1, ANKRD49, AQP3, ASS1, ATP5ME, ATP5PF, BAX, BFAR,
BHMT2, C1QTNF3, C7, CADM1, CAMKK2, CANT1, CASP8, CCDC86, CCP110, CD1B, CD1E, CD40, CDC20, CDS1, CEACAM5, CEP57, CFH, CHCHD7, CHGB, CHI3L1, CHN2, CKAP4, CKS2, CLCA1, CLINT1,
COL10A1, COL11A1, COL3A1, COL4A3, COMP, CP, CREB3L1, CRIP1, CTSH, CTTN, CXCL14, CYB5R2, CYP11A1, CYP4B1, DDX39A, DIPK1A, DNAJC9, DPP4, DSE, EFR3A, ELP1, EXT1, FADS2, FANCL, FASTKD1,
FASTKD3, FBN2, FDX1, FKBP11, FRY, FRZB, FST, GALNT6, GAS2, GMDS, GNAI1, GNAS, GOLGA8A, GOLM1, GPATCH8, GPNMB, GSTT1, GTPBP8, HERC6, HERPUD1, HLA-DQA1, HNMT, HOXA10, HOXD1, HPGD,
HSD11B1, HSD17B2, HSPA8, HSPE1, IARS2, IFI44, IFI44L, IFI6, IFIT1, IKZF1, IMPA2, INSM1, ISG15, ISOC2, ITGA1, KAZN, KCNJ15, KCNS3, KLHL9, KRT20, KRT23, LDHA, LGR4, LMO3, LPCAT1,
LUM, LY6E, LYZ, MAPK10, MAPK13, MBOAT7, MEIS2, MEST, MFAP5, MKNK1, MMP2, MOXD1, MPZL2, MREG, MRPL15, MRPS12, MRPS28, MTRR, MUC4, MUC5B, MX1, MX2, MYO1D, NCALD, NDUFB7,
NDUFV1, NFATC3, NINJ2, NOP56, NOX4, NPR3, NPTX2, NUSAP1, OAS1, OAS2, OAS3, OSBPL10, OXR1, PAN2, PAX5, PCK1, PCLAF, PCNA, PDGFD, PGRMC2, PLA2G2A, PLCXD1, PLEKHA5, PLEKHM1, PLN,
PLS1, PLXND1, POLD4, PPA2, PPARG, PPIC, PRDX2, PRPF4, PTGER3, PTPN13, PTPN3, QPRT, RAB40B, RARRES2, RGS10, RGS13, RNF6, RPS4Y1, RRS1, RTN2, S100A2, S100A8, SCAF4, SCG2, SCGB1D2,
SCGB2A1, SDC1, SDC2, SERPINE2, SERPINF1, SHC1, SLBP, SLC25A13, SLC37A4, SLC6A15, SMARCA1, SMC1A, SPP1, SPR, SRD5A1, ST3GAL4, STAR, TBX2, TGFBI, TGFBR3, THBS2, TIMM17A, TIMP3, TLE1, TMPO,
TNC, TNS3, TOX3, TP53BP2, TRPM4, TSEN34, TXN, TXNDC9, UAP1, UBE2E3, UFM1, USP7, VEGFA, WASL, WFDC1, WHRN, XAF1, XYLT1, ZBTB20, ZC3H13

Down-regulated or lower (244):
CSGALNACT1, NAT1, GSTZ1, KCNJ16, DLD, PDZK1IP1, TLR4, CXCL5, GAP43, PMEPA1, SELL, TP53I3, ZDHHC14, SORBS3, CXCL6, RNF167, AOAH, IRF1, ZCCHC14, GABARAPL1, CXCL13, RRP12, MMP8, ARL4A, EIF5,
KPNA4, PODXL, UST, AUTS2, HACD1, GASK1B, ERAP2, REG1A, RNASET2, ZSCAN18, STX12, SERPINI1, MME, ZEB1, APOL3, FERMT2, RNF43, CCL20, LAMC2, RNF38, PDE8B, SPRY2, FAM107A, TMOD1, ACLY,
ATF3, GIMAP6, GLIPR1, KIF1B, NAP1L2, RELB, C5AR1, TM4SF1, ATP1A2, RIPK2, NLRP2, STC1, CSRP2, ABCG2, PNMA2, SLC7A7, CD93, OSBPL11, MYO5C, KRT5, PTX3, FSD1, ABCC5, RIT1, MXI1,
SMARCA2, ICAM2, CFB, ZNF532, CDKN1A, LTA4H, MAFB, IL6, GALC, LAPTM4B, PFKFB3, IL15RA, SOX17, IL32, CX3CL1, LBH, CDH1, FGG, GATA3, VAV3, PBX3, CDKN1B, HHEX, GPR183, STC2,
RHOB, ARG2, TNFSF10, SAT1, NTRK2, IL15, ID1, FZD6, GTF2IRD1, LAMP1, TSPAN7, NCAM1, STK26, TFDP2, SOX9, MMRN1, BEX1, IGLL1, ANXA3, APOLD1, MAP4K4, CRYAB, GPM6B, SOD2, MYB,
PDE4B, CXCL3, SERPINA1, QKI, CBS, ICA1, CTSS, TNIP1, CAPNS1, DUSP6, C1QL1, IL6ST, PI3, TNFAIP3, BAMBI, COBL, PLPP3, ALB, MMP12, ZYX, LRP4, RGS5, STOM, LCP2, LTBP3,
MCTP1, NES, MALL, LPL, CHPT1, SCUBE2, GBP2, SHOC2, THAP11, AGR2, ABHD5, YWHAZ, PHLDA1, CLU, CDKN2C, GFRA1, CASP10, PMP2, PHACTR1, MAPT, APBB2, VNN1, SESN1, HP, GPM6A,
CXCL1, ZFP36L2, RAB11FIP2, GIMAP5, DHRS3, CXCL2, LRIG1, ADA2, ACAA2, FIS1, DDB2, MYLK, PTP4A1, CD9, CLEC2B, AZGP1, FXYD5, DNMBP, PSAT1, TLE3, ADD3, EIF5A, MMP1, HNRNPH1, RASGRP1,
GPRC5A, IL2RG, CYBB, GLUL, ASAP2, GABARAPL2, PRSS3, UCHL1, WIF1, PJA2, ZBTB18, AKAP12, ABAT, OLFM4, CHST15, HEPH, JCHAIN, GPER1, TSC22D1, WASF2, VWF, RBP1, TNFRSF1B, OGA, KCTD12,
GAD1, CDC42, PEX11A, RPS6KA2, NAMPT, CXCL8, GSTM3, BCL3, MMP3, BIK, BIRC3, FAM171A1, AP1S2, GIMAP4, DENND5A, CD69, NETO2, LCN2, PDE2A

Set: RS-127445
